TSGA10IP
Homo sapiens, Harmonizome dataset LINCS L1000 CMAP CRISPR Knockout Consensus Signatures

testis specific 10 interacting protein (NCBI Entrez Gene Database, 254187)

Link: https://ncbi.nlm.nih.gov/gene/254187
Set type: gene perturbation
Association: gene-gene associations by differential expression of gene A following perturbation of gene B
Measurement: gene expression by L1000 assay

Increased expression (250):
PAK1, GNAS, PRDX2, AKR7A2, DPYD, SNX11, TBL1X, COL4A5, SLC2A4RG, GAPDH, ALG8, TIMM9, SYNGR3, SLC37A4, PCP4, DHCR7, ARHGEF12, PER3, NR2F1, NCAPD3, TRMT5, RAD23B, ATP8A1, AURKB, KIF20A,
FEN1, TADA3, ACTB, HNMT, PRPF4, GANAB, CAPZB, SRSF1, PRC1, CLNS1A, SFTPA2, AKR7A3, OLFM1, TACC3, DDR2, CDC20, DCAF10, SMARCA1, CAPN7, ZNF512B, SEC16A, FAM120A, SRP9, MS4A6A, EIF2AK2,
RXRA, TLR4, FOXM1, DACH1, FRY, LMNB1, RAC1, NT5DC2, PBX1, NACC2, EML4, SORL1, MTA1, POLD3, SRPRA, DMXL2, MNDA, ASF1B, HMGN2, MCM2, AARS1, TCFL5, PDGFC, FOXF1, THAP12,
CCNA2, CD1D, SLC6A8, COQ2, DHFR, NCKIPSD, HOOK2, SLIT2, HMBS, APOBEC3B, TREM1, ALDH1A2, USP7, CPVL, MS4A1, ZNF467, GTF2I, CLEC7A, SELENOP, GATA6, SFTPC, TPX2, GALNT12, NRGN, L1CAM,
CSF3R, USP48, GLB1L2, ALDH3A2, CD302, MEX3D, RBM23, IMPA2, YME1L1, IARS2, FGL2, NUCKS1, GRB14, CCL14, ANXA6, CNTNAP2, ST3GAL6, DENND1A, TMEM158, UCKL1, CCR7, CHN2, SIDT2, SUCLG2, CD86,
DEK, ANXA3, H2AX, NMU, EXOC5, CBX6, GSTT1, KIF18B, NTS, HPCAL1, NCAPG2, PAN2, CADPS2, H1-0, POMZP3, UBE2E1, NELFB, ZSCAN31, PSRC1, SFTPD, FANCL, NQO2, NEFH, CD40, ENO1,
VANGL1, DEPDC1, FBL, EPAS1, DDAH1, MTARC1, PRMT1, FCER2, CENPF, CAND1, P2RY13, KLHL23, KIF15, TAF15, THOC7, CDS1, MDFIC, ABCB6, SERBP1, TUBB2A, ARG2, TAF9B, ENO2, ECHDC2, AURKA,
PLN, ZNF266, CCT4, AAMDC, BIRC5, IPO9, MECOM, USP34, LMO3, GSTA1, HYOU1, NARS2, TTC3, SFTPB, KCTD14, HOXB6, DCPS, SMC2, GNA13, G6PD, MERTK, FAM13A, OTUD3, UNC119B, MRPS2,
LSM5, CDC42EP3, GAB2, ADGRE1, GPI, CST3, ICMT, RSF1, ENPP2, NID1, DDHD2, EIF4G1, CREB1, CPE, CSF1R, KIF4A, DAP, NUDT21, KRT18, FZD2, MCM5, GTSE1, PAFAH1B1, SNRPA, PIP4K2B,
PCYOX1L, KCNN2, ALDH6A1, ENTPD1, ZFHX3, SUN1, CPOX, SPAG5, MMP12, CLSTN1, PAAF1, INSIG1, P4HTM, ELP1, NELL1, XK, CFP, H2AZ1, COLEC12, RNASE6, TLR8, FCGR2B, NUP205, REG3A, TPI1

Decreased expression (250):
KRT14, CRYAB, APOD, FABP4, KRT15, IFI27, KRT5, CXCL14, MT1X, S100P, ADIRF, GJA1, ATF3, EMP1, PROM1, LCN2, CXCL8, KRT23, SLPI, MYBPC1, C3, AZGP1, C1S, MX1, CSRP2,
FCGBP, HSPA2, TM4SF1, HTRA1, MT1M, CCN2, ISG20, S100A9, FN1, H1-2, SGK1, FABP5, GPM6B, AQP3, HSPA1A, TRIM29, SAT1, NNMT, FABP7, HSPB8, AKAP12, SOD2, CYBA, ADD3, GABRP,
S100A8, CD9, NTRK2, CCL20, KRT17, PLPP3, MAFF, BIN1, RGCC, PITX3, FGB, TFPI2, ID4, SPINK1, SCPEP1, SCRG1, SLC38A1, PI3, PFKFB3, MT1G, LY6D, CAV1, BHLHE41, KRT6B, MMP7,
SERPINB5, KLK6, MALL, IRF7, LCP1, SOX9, SOX10, PDE4DIP, CLEC3B, JMJD6, KRT16, MYOF, SERPINE2, ECM1, PLA2G2A, THBS4, CSTA, H2AC6, CEACAM1, SNAI2, KLK10, CTSD, ELF3, SERPINB2, KANK1,
GAS1, BTG1, SLC30A1, UGT2B28, CDKN1A, CXCL5, G0S2, S100A7, CFB, IFI6, FAM107A, NT5E, MIA, PLIN2, C1R, RRAGC, SIK1, IER5, COX7A1, MT1F, PERP, DUSP5, PTGDS, UBE2L6, KLF2,
GPRC5A, CD58, PLAAT3, CA12, SLN, SYNM, PTHLH, SCGB2A1, MXRA7, NRCAM, COL6A2, HOPX, SCGB2A2, EFNA1, ACTA1, AEBP1, POLR2D, ISLR, PTK2B, DSG3, MAP1LC3B, TPD52, GLDC, CD34, NPAS2,
MT1E, SCUBE2, IGFBP4, LHFPL2, CHI3L2, GLRX, JAM3, ABLIM1, H2BC5, PPP1R3C, SLC26A2, TACSTD2, BAALC, SRPX, SASH1, KLK5, ANXA1, GPX2, ITM2C, RND3, TNNI2, ETHE1, IPO13, SFRP1, PIP,
ELN, IFIT3, MMP1, COL17A1, ICAM2, TTN, ID3, GADD45A, SPRY2, FNDC3B, MGP, GPRC5B, SGCE, CA2, UCHL1, LHFPL6, SERPINA3, ANK2, FOSB, MSMB, RHCG, PKP1, IFIT1, LYPD3, INHBB,
MZB1, CCND3, FBLN2, CYTL1, PLTP, YPEL5, MT1H, INHBA, DUSP1, AMDHD2, BIRC3, IGFBP6, HSD17B2, PMAIP1, IGF1R, AKR1C3, SORBS3, FRZB, TNNC2, DCN, GCNT3, SWAP70, PPP1R15A, KRAS, CHI3L1,
WEE1, MT1HL1, CEACAM6, DLK1, ASS1, LAMC2, ITM2A, KLF4, SLC2A6, VCAM1, ITGB4, COMP, MVP, LAMB3, RUNX1, TP53I3, NT5C2, DUSP6, TTYH1, MPC2, HMOX1, GPX3, UPP1, F3, MYL1
